Set: GPR107 knockdown 96h HA1E
Species: Homo sapiens
Database: Enrichr library L1000 Kinase and GPCR Perturbations
Set type: genes differentially expressed after knockdown, knockout, mutation or overexpression of the named gene
Resource: https://clue.io/

Up-regulated or higher (300):
KCNK5, ZNF174, MCMBP, GPATCH4, PDE6D, CSTF2T, OPRM1, AKIRIN2-AS1, TRMT112, SLC25A31, HMGN5, PFKFB4, RAD52, TUBA4B, PRUNE1, KIAA0319L, SCRT1, F2RL2, CDC123, XYLB, DNM1, AMPD2, PPARD, MMRN1, CLK4,
ACAP2, AMH, PTMA, EBF2, CREBZF, NOP16, ZNF549, DSG1, PAF1, TNKS, REPS1, EFCAB11, ARHGAP28, LPL, HSD3B1, CHRNB4, ATP11A, BTN2A2, ZNF287, HCRTR1, SNPH, RBMXL2, RALGPS1, MLNR, RPA4,
SLC36A1, CRHR1, PHLDB1, OR7E156P, RASA3, UNC93A, LAG3, DCPH1, RPL39, VENTXP1, GPR135, SUSD5, HDDC2, NUMB, PDPK1, SPOP, COBL, FAM168A, IL17RC, EPB41, PECR, TDRKH, DDX1, SLC18A2, RPS6,
BCKDHB, SLC37A4, ZNF821, CIITA, PCNT, GADD45GIP1, PSMD8, MYB, ZNF391, SCGB1D1, COQ8A, FSTL3, IDI1, CEP250, RASAL2, CLEC4E, CDKL5, DHCR7, PKLR, LCOR, LOC282997, MAMLD1, ADARB2, FARSA, EEF1A1,
PKNOX1, KCNC1, LOC81691, NLGN3, DNAI2, LOC100128640, FRK, ANKHD1, ZNF778, PIK3R4, UBE2O, MYO7A, VPS13D, LOC100129250, LOC51145, UNKL, CCDC33, MCTP2, PPIA, NBAS, MTF1, MSRA, KRT75, DHX34, PACRG,
SIGLEC5, CDC20, PMEPA1, TEX12, SLC6A2, BMP8B, ANO1, BTK, DDX23, PGGT1B, ADAM2, TECTA, GCM1, FBXW7, H2AC4, KIF25-AS1, CD207, IL1R2, KIRREL1, SATB1, MTNR1B, ETV2, SLCO5A1, FOXL1, ID2B,
PSMG2, TMEM121, IFNA21, TFEB, RSPH14, C11orf24, KDM5B, YBX3, NOX3, NPHP1, COX6A1, SLC35B1, ATP13A2, TRAF3IP2, TMOD2, MAGEC1, BMP7, ERG28, CHD4, PPARA, S1PR2, ABCA3, L3MBTL1, GDPD5, MKRN3,
MSL3, OBP2A, SNX3, NR3C1, THAP11, AGFG1, MCF2L2, ABHD18, GP5, RPS23, KCNK13, NHP2, FGF9, OSER1, PRO2964, H2BC6, TTLL5, PIK3CG, DGUOK, PDCD11, SIRT3, CGREF1, TSPO2, MAP2K3, PIGA,
GRAMD1C, CHRNA6, SLC5A4, AKR1A1, MED31, IFNA2, KISS1, ACTR8, HOXB8, LMTK1, CPEB3, CRYBA1, GIGYF2, GARNL3, FAM149B1, SLC4A5, NAP1L3, ZFP2, ELP4, PIWIL1, ATOX1, S100A4, UTY, DUSP8, RNF32,
RAB40AL, LMBRD1, MIP, ZNF771, DNAH2, MAGEC3, POLR1E, NSD3, KCNJ13, HEXB, RPL41, CTIF, MAP3K20, ZNF443, TSKS, SLC25A42, MED6, MTCH1, SLC30A10, PSMC3IP, B9D1, DDX28, NDUFB11, ZBTB7C, LOC730227,
HBP1, TTTY14, RPL31, ZHX3, CGA, LOC100287483, C1QL1, EXOG, PCDHA10, OR12D2, SYNJ2, PPEF2, LINC00837, IDE, GPATCH1, FUT7, ST20, GRIP1, MRPS18C, ADGRL1, NKAIN1, ATXN3L, CLEC16A, RPS18, FASTKD4,
B3GALT1, RPL7A, ADGRE3, IL16, CSTF1, ABHD11, NSUN7, ZNHIT2, KEAP1, SHH, DUSP22, C14orf93, ACOT7, SOX30, S100A3, MCPH1, JADE2, MOCS2, KCNAB3, LTA4H, ZNF592, DBN1, NCBP3, DUS4L, RPN1

Down-regulated or lower (300):
CHM, CASKIN2, SCN1B, IGF1, HPGD, STX2, TTC31, RADX, LAP3, SMAD9, CA5B, BCAT1, SH3GLB1, VPS28, RAB21, LLPH, CENPU, HTR6, IHH, ZBTB44, GTSE1, MPDU1, CDADC1, SLC14A1, SLAMF1,
CCRL2, SULT4A1, PES1, PAFAH2, ENY2, IGFBP7, ECM2, GPR107, PLXNA2, MAGEH1, AUH, OCLM, HRC, MTMR6, TET3, SZT2, RAD23A, GBX2, EDNRB, DPP8, MMRN2, SPARC, GCFC2, MYH15, MATK,
ZNF593, SLC17A4, KCTD13, PLEKHA8P1, RUSF1, HTN3, CUL4A, INPP5J, ACADL, MTHFR, CAV2, CALCOCO2, APOO, GRTP1, PCSK7, PEX11B, RFPL2, PILRB, DGCR8, PLEKHF1, RBMX, RENBP, B4GALT2, CYP20A1, MEAK7,
COG5, PTGS2, TSNAX, CERK, ATP5PB, KRTAP1-1, HDAC9, IGLV2-23, SIVA1, MLL4, FLJ11710, FNDC4, IQSEC3, C1orf116, APOLD1, MYH6, DND1, MYH11, NCSTN, AIMP2, HYAL2, NFKB2, OR2H1, CTH, TMEM238L,
DGCR6L, RABEP1, CD44, FKRP, NEK2, ERBB2, RRAS, TM9SF1, DNAJC8, MSR1, C1orf21, DES, PLEKHM1, CSNK2A2, DNASE2, OLR1, EIF5A2, VIP, EGOT, FOXM1, HS3ST2, COPG1, SENP3, ATXN10, MIR22HG,
ST18, MYO1B, DENND4B, AQP8, ROBO4, EPB41L4A, UNC45A, IMPA1, MFNG, BCAS1, STMN2, EVI2A, CD99, MTERF3, KLK2, GPR32, DKK2, NPR1, STS, ZNF395, ZNF814, STK3, WBP11, GOSR2, GID4,
SSTR5, SLC66A3, CEP164, CLBA1, RBM15B, CNIH4, DPM1, GSDMD, ACTN3, KLHL12, POLL, CKM, MYO9A, GALT, PRX, CKAP2, GMNN, TEX11, GRIK1, EPB41L3, SLC2A6, LSS, RPL7, NVL, TAF9,
ZAP70, CDH8, GNRH1, PP14571, NOL6, HCG4B, GUF1, ECHDC1, IFT56, MAGOH, EPB41L4A-DT, ERAP1, SV2A, TOE1, ATAD2, CCNB1, TJAP1, LHFPL6, C3orf18, SVIL, KIF17, FEZ1, ITGB2, FUBP1, NOX4,
MUS81, GUCY1A2, ARL2BP, FETUB, YIPF3, CCL11, KLK3, DHX30, ABCD4, PEA15, MAPK8IP1, ABCC9, CYCS, GZMH, GTF2B, FLAD1, GPR37L1, PPWD1, DENND6B, FRS3, DDT, SDC1, BABAM1, TFAM, GRB7,
RMDN3, COPS3, UBA3, CHRM4, CRYGA, ZKSCAN3, PLPPR4, TRIB3, FANCG, SLC30A4, MBP, WDR73, AFF2, PCYT1A, NCDN, BYSL, TDRD3, APOC1, NFRKB, ADARB1, CZIB, EXOSC8, CD40LG, ZNF185, BRIX1,
POU5F1B, ERG, MAST3, NDRG4, LHX1, CDC27, NOS1, ACTL6A, FHL1, RWDD2A, RRP12, ISG20L2, EIF3J, POGK, PRDM5, GNAT1, BCAS2, CNTFR, TGFB2, MORF4L1, CCAR2, ULK2, PLA2G4A, LIG3, CRK,
BAP1, ACVR2A, TBCC, QRICH1, SSH1, RAD54L, CYB5R3, RIOK2, ZRSR2, ITGA4, MFHAS1, LYRM9, ZMPSTE24, HTR7, MARS1, NEK3, COLQ, RAI14, MID2, LOC100294145, SLC30A5, RSL24D1, LPAR3, LILRP2, ELP6
